# Altretamine_NCI-H1573

Organism: Homo sapiens
Source: Harmonizome dataset Tahoe Therapeutics Tahoe 100M Perturbation Atlas
Set type: drug perturbation
Association: gene-drug perturbation associations by differential expression of gene following drug perturbation
Measurement: gene expression by RNA-seq

Altretamine perturbation in NCI-H1573 cell line (Tahoe Therapeutics)

Increased expression (100):
- EGFR (epidermal growth factor receptor)
- LAMC2 (laminin subunit gamma 2)
- CCNL1 (cyclin L1)
- SLTM (SAFB like transcription modulator)
- GRAMD1B (GRAM domain containing 1B)
- PHLDA1 (pleckstrin homology like domain family A member 1)
- ELL2 (elongation factor for RNA polymerase II 2)
- NAMPT (nicotinamide phosphoribosyltransferase)
- RUNX1 (RUNX family transcription factor 1)
- MCL1 (MCL1 apoptosis regulator, BCL2 family member)
- CXCL8 (C-X-C motif chemokine ligand 8)
- PABPC1 (poly(A) binding protein cytoplasmic 1)
- MKI67 (marker of proliferation Ki-67)
- NDRG1 (N-myc downstream regulated 1)
- TBC1D22A (TBC1 domain family member 22A)
- ITGB1 (integrin subunit beta 1)
- EEF2 (eukaryotic translation elongation factor 2)
- GPRC5A (G protein-coupled receptor class C group 5 member A)
- MT2A (metallothionein 2A)
- ITGA2 (integrin subunit alpha 2)
- TXNRD1 (thioredoxin reductase 1)
- CES1 (carboxylesterase 1)
- UBE2D3 (ubiquitin conjugating enzyme E2 D3)
- DOCK5 (dedicator of cytokinesis 5)
- GCLC (glutamate-cysteine ligase catalytic subunit)
- CYP24A1 (cytochrome P450 family 24 subfamily A member 1)
- KCNMA1 (potassium calcium-activated channel subfamily M alpha 1)
- ANXA5 (annexin A5)
- MCTP1 (multiple C2 and transmembrane domain containing 1)
- PCBP2 (poly(rC) binding protein 2)
- TSC22D2 (TSC22 domain family member 2)
- AGO2 (argonaute RISC catalytic component 2)
- TOP1 (DNA topoisomerase I)
- ERRFI1 (ERBB receptor feedback inhibitor 1)
- USP34 (ubiquitin specific peptidase 34)
- MYH9 (myosin heavy chain 9)
- UBC (ubiquitin C)
- ZNF292 (zinc finger protein 292)
- PDE4D (phosphodiesterase 4D)
- ZNF638 (zinc finger protein 638)
- HIVEP2 (HIVEP zinc finger 2)
- STAT1 (signal transducer and activator of transcription 1)
- CDCP1 (CUB domain containing protein 1)
- LAMA4 (laminin subunit alpha 4)
- HYOU1 (hypoxia up-regulated 1)
- BCAR3 (BCAR3 adaptor protein, NSP family member)
- VMP1 (vacuole membrane protein 1)
- RABGEF1 (RAB guanine nucleotide exchange factor 1)
- PITPNC1 (phosphatidylinositol transfer protein cytoplasmic 1)
- LANCL2 (LanC like glutathione S-transferase 2)
- NFKB1 (nuclear factor kappa B subunit 1)
- GSK3B (glycogen synthase kinase 3 beta)
- DYNC1H1 (dynein cytoplasmic 1 heavy chain 1)
- ATP11A (ATPase phospholipid transporting 11A)
- TMEM165 (transmembrane protein 165)
- SFPQ (splicing factor proline and glutamine rich)
- ARRDC3 (arrestin domain containing 3)
- PUM2 (pumilio RNA binding family member 2)
- PPP6R3 (protein phosphatase 6 regulatory subunit 3)
- GPATCH2L (G-patch domain containing 2 like)
- SHANK2 (SH3 and multiple ankyrin repeat domains 2)
- DTNA (dystrobrevin alpha)
- TMTC2 (transmembrane O-mannosyltransferase targeting cadherins 2)
- DNAJC3 (DnaJ heat shock protein family (Hsp40) member C3)
- NPTN (neuroplastin)
- TNFAIP8 (TNF alpha induced protein 8)
- NFKBIA (NFKB inhibitor alpha)
- SMYD3 (SET and MYND domain containing 3)
- MAP4K4 (mitogen-activated protein kinase kinase kinase kinase 4)
- CSNK1A1 (casein kinase 1 alpha 1)
- OSMR (oncostatin M receptor)
- GLS2 (glutaminase 2)
- ANKRD12 (ankyrin repeat domain 12)
- ADAM9 (ADAM metallopeptidase domain 9)
- NPC1 (NPC intracellular cholesterol transporter 1)
- LRBA (LPS responsive beige-like anchor protein)
- ANKRD11 (ankyrin repeat domain 11)
- PKM (pyruvate kinase M1/2)
- SRRM2 (serine/arginine repetitive matrix 2)
- SAMD4A (sterile alpha motif domain containing 4A)
- STK24 (serine/threonine kinase 24)
- RAD51B (RAD51 paralog B)
- BACE2 (beta-secretase 2)
- JMJD1C (jumonji domain containing 1C)
- ASPH (aspartate beta-hydroxylase)
- HNRNPC (heterogeneous nuclear ribonucleoprotein C)
- CNOT1 (CCR4-NOT transcription complex subunit 1)
- ZNF207 (zinc finger protein 207)
- SEMA3C (semaphorin 3C)
- ARGLU1 (arginine and glutamate rich 1)
- TRIP12 (thyroid hormone receptor interactor 12)
- VPS13B (vacuolar protein sorting 13 homolog B)
- BLZF1 (basic leucine zipper nuclear factor 1)
- DOCK1 (dedicator of cytokinesis 1)
- UBR4 (ubiquitin protein ligase E3 component n-recognin 4)
- TPM3 (tropomyosin 3)
- PPFIA1 (PPFI scaffold protein A1)
- FBXW7 (F-box and WD repeat domain containing 7)
- B2M (beta-2-microglobulin)
- THSD4 (thrombospondin type 1 domain containing 4)

Decreased expression (100):
- ERO1A (endoplasmic reticulum oxidoreductase 1 alpha)
- TMSB10 (thymosin beta 10)
- GAPDH (glyceraldehyde-3-phosphate dehydrogenase)
- PTMA (prothymosin alpha)
- HSPA5 (heat shock protein family A (Hsp70) member 5)
- TPT1 (tumor protein, translationally-controlled 1)
- H1-0 (H1.0 linker histone)
- HSP90B1 (heat shock protein 90 beta family member 1)
- CD55 (CD55 molecule (Cromer blood group))
- FTL (ferritin light chain)
- S100A10 (S100 calcium binding protein A10)
- RPS24 (ribosomal protein S24)
- RPL35A (ribosomal protein L35a)
- KDM3A (lysine demethylase 3A)
- ATP1B1 (ATPase Na+/K+ transporting subunit beta 1)
- PTGS2 (prostaglandin-endoperoxide synthase 2)
- IER3 (immediate early response 3)
- ZMYND8 (zinc finger MYND-type containing 8)
- PDE8A (phosphodiesterase 8A)
- SOD2 (superoxide dismutase 2)
- ARID4B (AT-rich interaction domain 4B)
- CANX (calnexin)
- AKR1C1 (aldo-keto reductase family 1 member C1)
- RPL34 (ribosomal protein L34)
- RPL12 (ribosomal protein L12)
- GM2A (ganglioside GM2 activator)
- AHNAK (AHNAK nucleoprotein)
- RPS27A (ribosomal protein S27a)
- HDLBP (high density lipoprotein binding protein)
- RPLP1 (ribosomal protein lateral stalk subunit P1)
- HBP1 (HMG-box transcription factor 1)
- DDX17 (DEAD-box helicase 17)
- CSTB (cystatin B)
- LOC112694756 (uncharaterized LOC112694756)
- CAV1 (caveolin 1)
- CEACAM5 (CEA cell adhesion molecule 5)
- GNAS (GNAS complex locus)
- RPS8 (ribosomal protein S8)
- WSB1 (WD repeat and SOCS box containing 1)
- CALM1 (calmodulin 1)
- S100P (S100 calcium binding protein P)
- HMGA1 (high mobility group AT-hook 1)
- EMP1 (epithelial membrane protein 1)
- S100A6 (S100 calcium binding protein A6)
- UVRAG (UV radiation resistance associated)
- BTG1 (BTG anti-proliferation factor 1)
- SCD (stearoyl-CoA desaturase)
- BZW1 (basic leucine zipper and W2 domains 1)
- RAB1A (RAB1A, member RAS oncogene family)
- COXFA4L3 (cytochrome c oxidase associated subunit FA4L3)
- ANKLE2 (ankyrin repeat and LEM domain containing 2)
- BBX (BBX high mobility group box domain containing)
- RPS6KA3 (ribosomal protein S6 kinase A3)
- SERPINB1 (serpin family B member 1)
- RPLP0 (ribosomal protein lateral stalk subunit P0)
- PTPRJ (protein tyrosine phosphatase receptor type J)
- RPS25 (ribosomal protein S25)
- PERP (p53 apoptosis effector related to PMP22)
- PNRC1 (proline rich nuclear receptor coactivator 1)
- NAP1L1 (nucleosome assembly protein 1 like 1)
- RPL31 (ribosomal protein L31)
- HLA-B (major histocompatibility complex, class I, B)
- RPL6 (ribosomal protein L6)
- ACTG1 (actin gamma 1)
- RPL19 (ribosomal protein L19)
- RPL36A (ribosomal protein L36a)
- KDM5B (lysine demethylase 5B)
- NFE2L2 (NFE2 like bZIP transcription factor 2)
- RPL26 (ribosomal protein L26)
- SDC4 (syndecan 4)
- ZNF267 (zinc finger protein 267)
- SLC25A36 (solute carrier family 25 member 36)
- RAP1B (RAP1B, member of RAS oncogene family)
- RPLP2 (ribosomal protein lateral stalk subunit P2)
- RPS21 (ribosomal protein S21)
- TRIM56 (tripartite motif containing 56)
- RAD21 (RAD21 cohesin complex component)
- RRBP1 (ribosome binding protein 1)
- IFI6 (interferon alpha inducible protein 6)
- BMP7 (bone morphogenetic protein 7)
- COPB2 (coat protein complex I subunit beta 2)
- LMAN1 (lectin, mannose binding 1)
- RPS19 (ribosomal protein S19)
- SLC25A37 (solute carrier family 25 member 37)
- ZFR (zinc finger RNA binding protein)
- RPL8 (ribosomal protein L8)
- SEC61G (SEC61 translocon subunit gamma)
- SPDYA (speedy/RINGO cell cycle regulator family member A)
- TLK1 (tousled like kinase 1)
- NPEPPS (aminopeptidase puromycin sensitive)
- AGR2 (anterior gradient 2, protein disulphide isomerase family member)
- EGLN3 (egl-9 family hypoxia inducible factor 3)
- RSL1D1 (ribosomal L1 domain containing 1)
- RNF213 (ring finger protein 213)
- MAML2 (mastermind like transcriptional coactivator 2)
- SRP72 (signal recognition particle 72)
- IFIH1 (interferon induced with helicase C domain 1)
- MXI1 (MAX interactor 1, dimerization protein)
- RPS29 (ribosomal protein S29)
- GLG1 (golgi glycoprotein 1)
